# Citalopram (hydrobromide)_RKO

Organism: Homo sapiens
Source: Harmonizome dataset Tahoe Therapeutics Tahoe 100M Perturbation Atlas
Set type: drug perturbation
Association: gene-drug perturbation associations by differential expression of gene following drug perturbation
Measurement: gene expression by RNA-seq

Citalopram (hydrobromide) perturbation in RKO cell line (Tahoe Therapeutics)

Increased expression (100):
- ITGB1 (integrin subunit beta 1)
- HSPA5 (heat shock protein family A (Hsp70) member 5)
- EEF2 (eukaryotic translation elongation factor 2)
- ABL2 (ABL proto-oncogene 2, non-receptor tyrosine kinase)
- PABPC1 (poly(A) binding protein cytoplasmic 1)
- TXNRD1 (thioredoxin reductase 1)
- JMJD1C (jumonji domain containing 1C)
- MCTP1 (multiple C2 and transmembrane domain containing 1)
- MCL1 (MCL1 apoptosis regulator, BCL2 family member)
- NUP58 (nucleoporin 58)
- JUN (Jun proto-oncogene, AP-1 transcription factor subunit)
- ETS1 (ETS proto-oncogene 1, transcription factor)
- TNFRSF10D (TNF receptor superfamily member 10d)
- HDAC9 (histone deacetylase 9)
- HSPA9 (heat shock protein family A (Hsp70) member 9)
- KDM3A (lysine demethylase 3A)
- VPS13B (vacuolar protein sorting 13 homolog B)
- UBR5 (ubiquitin protein ligase E3 component n-recognin 5)
- IGF2BP2 (insulin like growth factor 2 mRNA binding protein 2)
- CALU (calumenin)
- ENTPD7 (ectonucleoside triphosphate diphosphohydrolase 7)
- DSCAM (DS cell adhesion molecule)
- USP34 (ubiquitin specific peptidase 34)
- CANX (calnexin)
- CAPRIN2 (caprin family member 2)
- MYH9 (myosin heavy chain 9)
- SF3B1 (splicing factor 3b subunit 1)
- DYNC1H1 (dynein cytoplasmic 1 heavy chain 1)
- PPP1R15A (protein phosphatase 1 regulatory subunit 15A)
- NFKBIZ (NFKB inhibitor zeta)
- IARS1 (isoleucyl-tRNA synthetase 1)
- ERO1A (endoplasmic reticulum oxidoreductase 1 alpha)
- TMBIM6 (transmembrane BAX inhibitor motif containing 6)
- APLP2 (amyloid beta precursor like protein 2)
- FKBP15 (FKBP prolyl isomerase family member 15)
- UPP1 (uridine phosphorylase 1)
- VMP1 (vacuole membrane protein 1)
- NCKAP1 (NCK associated protein 1)
- RAD21 (RAD21 cohesin complex component)
- RLF (RLF zinc finger)
- ELL2 (elongation factor for RNA polymerase II 2)
- CLTC (clathrin heavy chain)
- OGA (O-GlcNAcase)
- ARL6IP1 (ARL6 interacting reticulophagy regulator 1)
- HDLBP (high density lipoprotein binding protein)
- STC1 (stanniocalcin 1)
- FAM91A1 (family with sequence similarity 91 member A1)
- CSNK1A1 (casein kinase 1 alpha 1)
- CCNL1 (cyclin L1)
- SPTAN1 (spectrin alpha, non-erythrocytic 1)
- AFF4 (ALF transcription elongation factor 4)
- ZEB1 (zinc finger E-box binding homeobox 1)
- NAV2 (neuron navigator 2)
- YTHDC1 (YTH N6-methyladenosine RNA binding protein C1)
- NFAT5 (nuclear factor of activated T cells 5)
- PDE4D (phosphodiesterase 4D)
- ADAM17 (ADAM metallopeptidase domain 17)
- CAPN2 (calpain 2)
- KMT2C (lysine methyltransferase 2C)
- ANXA5 (annexin A5)
- FLNA (filamin A)
- PPP3CA (protein phosphatase 3 catalytic subunit alpha)
- HSP90AB1 (heat shock protein 90 alpha family class B member 1)
- SPAG9 (sperm associated antigen 9)
- HIVEP2 (HIVEP zinc finger 2)
- INTS6 (integrator complex subunit 6)
- KDM7A (lysine demethylase 7A)
- EPB41L2 (erythrocyte membrane protein band 4.1 like 2)
- YWHAZ (tyrosine 3-monooxygenase/tryptophan 5-monooxygenase activation protein zeta)
- CTNNA1 (catenin alpha 1)
- WNK1 (WNK lysine deficient protein kinase 1)
- BTAF1 (B-TFIID TATA-box binding protein associated factor 1)
- ASAP1 (ArfGAP with SH3 domain, ankyrin repeat and PH domain 1)
- ZFAND3 (zinc finger AN1-type containing 3)
- PPME1 (protein phosphatase methylesterase 1)
- RNMT (RNA guanine-7 methyltransferase)
- HSPA8 (heat shock protein family A (Hsp70) member 8)
- PTPN1 (protein tyrosine phosphatase non-receptor type 1)
- RB1CC1 (RB1 inducible coiled-coil 1)
- ADAM9 (ADAM metallopeptidase domain 9)
- KDM6A (lysine demethylase 6A)
- CRYBG3 (crystallin beta-gamma domain containing 3)
- FOXO3 (forkhead box O3)
- SLC7A11 (solute carrier family 7 member 11)
- USP9X (ubiquitin specific peptidase 9 X-linked)
- NUMA1 (nuclear mitotic apparatus protein 1)
- ZC3H11A (zinc finger CCCH-type containing 11A)
- PSME4 (proteasome activator subunit 4)
- BRD2 (bromodomain containing 2)
- HNRNPC (heterogeneous nuclear ribonucleoprotein C)
- LAMB3 (laminin subunit beta 3)
- KMT2E (lysine methyltransferase 2E (inactive))
- BNIP3L (BCL2 interacting protein 3 like)
- PGK1 (phosphoglycerate kinase 1)
- UBC (ubiquitin C)
- WDR26 (WD repeat domain 26)
- RBM39 (RNA binding motif protein 39)
- SERINC3 (serine incorporator 3)
- NARS1 (asparaginyl-tRNA synthetase 1)
- TOP2B (DNA topoisomerase II beta)

Decreased expression (100):
- MT2A (metallothionein 2A)
- RPS6 (ribosomal protein S6)
- DLC1 (DLC1 Rho GTPase activating protein)
- RPS8 (ribosomal protein S8)
- RPL35A (ribosomal protein L35a)
- RPLP1 (ribosomal protein lateral stalk subunit P1)
- RPL12 (ribosomal protein L12)
- GAPDH (glyceraldehyde-3-phosphate dehydrogenase)
- RPLP2 (ribosomal protein lateral stalk subunit P2)
- TMSB10 (thymosin beta 10)
- RPL35 (ribosomal protein L35)
- RPL8 (ribosomal protein L8)
- ZNF438 (zinc finger protein 438)
- PTMA (prothymosin alpha)
- IFI16 (interferon gamma inducible protein 16)
- FTL (ferritin light chain)
- RPL37A (ribosomal protein L37a)
- RPL26 (ribosomal protein L26)
- RPL9 (ribosomal protein L9)
- RPS12 (ribosomal protein S12)
- RPS21 (ribosomal protein S21)
- RPL23 (ribosomal protein L23)
- ARHGAP22 (Rho GTPase activating protein 22)
- RPS19 (ribosomal protein S19)
- RPS3 (ribosomal protein S3)
- RPL34 (ribosomal protein L34)
- RPL11 (ribosomal protein L11)
- SEMA3A (semaphorin 3A)
- TPT1 (tumor protein, translationally-controlled 1)
- HSP90AA1 (heat shock protein 90 alpha family class A member 1)
- RPL19 (ribosomal protein L19)
- STAT1 (signal transducer and activator of transcription 1)
- RPS17 (ribosomal protein S17)
- RPS29 (ribosomal protein S29)
- HMGA1 (high mobility group AT-hook 1)
- RPS27A (ribosomal protein S27a)
- RPL5 (ribosomal protein L5)
- RPS25 (ribosomal protein S25)
- CALD1 (caldesmon 1)
- FLNB (filamin B)
- HMGA2 (high mobility group AT-hook 2)
- IMMP2L (inner mitochondrial membrane peptidase subunit 2)
- RPL36 (ribosomal protein L36)
- RPLP0 (ribosomal protein lateral stalk subunit P0)
- RPL7A (ribosomal protein L7a)
- ADAMTS6 (ADAM metallopeptidase with thrombospondin type 1 motif 6)
- RAD51B (RAD51 paralog B)
- S100A9 (S100 calcium binding protein A9)
- RPL30 (ribosomal protein L30)
- RPS24 (ribosomal protein S24)
- RPL32 (ribosomal protein L32)
- RIGI (RNA sensor RIG-I)
- SUPT3H (SPT3 homolog, SAGA and STAGA complex component)
- PBX3 (PBX homeobox 3)
- BNC2 (basonuclin zinc finger protein 2)
- SMURF2 (SMAD specific E3 ubiquitin protein ligase 2)
- GBE1 (1,4-alpha-glucan branching enzyme 1)
- PFN1 (profilin 1)
- RPL37 (ribosomal protein L37)
- LPP (LIM domain containing preferred translocation partner in lipoma)
- RPS16 (ribosomal protein S16)
- RPL28 (ribosomal protein L28)
- RPL31 (ribosomal protein L31)
- RPL13A (ribosomal protein L13a)
- RPS14 (ribosomal protein S14)
- FRMD4A (FERM domain containing 4A)
- RPL7 (ribosomal protein L7)
- RPS20 (ribosomal protein S20)
- RPL27 (ribosomal protein L27)
- SLC38A2 (solute carrier family 38 member 2)
- RPS13 (ribosomal protein S13)
- RPL17-C18orf32 (RPL17-C18orf32 readthrough)
- RBPJ (recombination signal binding protein for immunoglobulin kappa J region)
- KRR1 (KRR1 small subunit processome component)
- IQCJ-SCHIP1 (IQCJ-SCHIP1 readthrough)
- RPS15 (ribosomal protein S15)
- IFI6 (interferon alpha inducible protein 6)
- DDAH1 (dimethylarginine dimethylaminohydrolase 1)
- RPL38 (ribosomal protein L38)
- RPL18 (ribosomal protein L18)
- RPS2 (ribosomal protein S2)
- FHIT (fragile histidine triad diadenosine triphosphatase)
- SSR3 (signal sequence receptor subunit 3)
- ISG15 (ISG15 ubiquitin like modifier)
- NAV3 (neuron navigator 3)
- RAB3IP (RAB3A interacting protein)
- RPS5 (ribosomal protein S5)
- EIF2AK2 (eukaryotic translation initiation factor 2 alpha kinase 2)
- FRMD6 (FERM domain containing 6)
- RPS11 (ribosomal protein S11)
- RPS10 (ribosomal protein S10)
- UQCRB (ubiquinol-cytochrome c reductase binding protein)
- ALCAM (activated leukocyte cell adhesion molecule)
- ARHGEF28 (Rho guanine nucleotide exchange factor 28)
- RPL10A (ribosomal protein L10a)
- MT1X (metallothionein 1X)
- PNPT1 (polyribonucleotide nucleotidyltransferase 1)
- PCNX4 (pecanex 4)
- KPNB1 (karyopherin subunit beta 1)
- CUX1 (cut like homeobox 1)
